Gene set: Yohimbine
Species: Homo sapiens
Database: Harmonizome dataset DeepCoverMOA Drug Mechanisms of Action
Description: An indole alkaloid with alpha2-adrenoceptor antagonist activity. It is produced by Corynanthe johimbe and Rauwolfia serpentina. (Chemical Entities of Biological Interest Ontology, CHEBI_10093)
Link: https://pubchem.ncbi.nlm.nih.gov/compound/8969
Set type: drug perturbation
Association: gene-small molecule associations by differential expression of gene following small molecule perturbation
Measurement: protein expression by mass spectrometry

High expression (99):
- FGA (fibrinogen alpha chain)
- DNAH12 (dynein axonemal heavy chain 12)
- PIP (prolactin induced protein)
- FGB (fibrinogen beta chain)
- FN1 (fibronectin 1)
- ANKRD12 (ankyrin repeat domain 12)
- TEN1 (TEN1 subunit of CST complex)
- FAT4 (FAT atypical cadherin 4)
- CYP1A1 (cytochrome P450 family 1 subfamily A member 1)
- PTPDC1 (protein tyrosine phosphatase domain containing 1)
- MIER2 (MIER family member 2)
- F13A1 (coagulation factor XIII A chain)
- ENKD1 (enkurin domain containing 1)
- FBXO41 (F-box protein 41)
- RNF4 (ring finger protein 4)
- ZNF302 (zinc finger protein 302)
- PTMA (prothymosin alpha)
- CCDC91 (coiled-coil domain containing 91)
- PLEKHA4 (pleckstrin homology domain containing A4)
- TPM2 (tropomyosin 2)
- EVL (Enah/Vasp-like)
- HIF1A (hypoxia inducible factor 1 subunit alpha)
- NR1D2 (nuclear receptor subfamily 1 group D member 2)
- PPP1R2 (protein phosphatase 1 regulatory inhibitor subunit 2)
- PAQR7 (progestin and adipoQ receptor family member 7)
- FBXW4 (F-box and WD repeat domain containing 4)
- LMO4 (LIM domain only 4)
- VGF (VGF nerve growth factor inducible)
- SPC24 (SPC24 component of NDC80 kinetochore complex)
- YAP1 (Yes1 associated transcriptional regulator)
- SYAP1 (synapse associated protein 1)
- CCDC170 (coiled-coil domain containing 170)
- CHCHD4 (coiled-coil-helix-coiled-coil-helix domain containing 4)
- PMF1 (polyamine modulated factor 1)
- CDCA4 (cell division cycle associated 4)
- GTSF1 (gametocyte specific factor 1)
- PPP4R4 (protein phosphatase 4 regulatory subunit 4)
- C2CD4C (C2 calcium dependent domain containing 4C)
- CYBRD1 (cytochrome b reductase 1)
- ZNF175 (zinc finger protein 175)
- MIIP (migration and invasion inhibitory protein)
- CALM2 (calmodulin 2)
- ZXDB (zinc finger X-linked duplicated B)
- TEPSIN (TEPSIN adaptor related protein complex 4 accessory protein)
- UBAP1 (ubiquitin associated protein 1)
- FURIN (furin, paired basic amino acid cleaving enzyme)
- PRR3 (proline rich 3)
- VWA1 (von Willebrand factor A domain containing 1)
- PYGM (glycogen phosphorylase, muscle associated)
- WNT10B (Wnt family member 10B)
- PKHD1L1 (PKHD1 like 1)
- STX16 (syntaxin 16)
- CCDC73 (coiled-coil domain containing 73)
- PTMS (parathymosin)
- TMC4 (transmembrane channel like 4)
- TSR2 (TSR2 ribosome maturation factor)
- TNNC2 (troponin C2, fast skeletal type)
- FKBP1A (FKBP prolyl isomerase 1A)
- PER2 (period circadian regulator 2)
- LSM1 (LSM1 homolog, mRNA degradation associated)
- LAMA3 (laminin subunit alpha 3)
- HAL (histidine ammonia-lyase)
- ZNF14 (zinc finger protein 14)
- RBPJL (recombination signal binding protein for immunoglobulin kappa J region like)
- PPARD (peroxisome proliferator activated receptor delta)
- FAM221A (family with sequence similarity 221 member A)
- UHMK1 (U2AF homology motif kinase 1)
- PPFIBP1 (PPFIB scaffold protein 1)
- SEC14L1 (SEC14 like lipid binding 1)
- CTNND2 (catenin delta 2)
- CCDC9B (coiled-coil domain containing 9B)
- EEPD1 (endonuclease/exonuclease/phosphatase family domain containing 1)
- PEX5 (peroxisomal biogenesis factor 5)
- ARHGEF40 (Rho guanine nucleotide exchange factor 40)
- MIF4GD (MIF4G domain containing)
- CCDC85B (coiled-coil domain containing 85B)
- IER2 (immediate early response 2)
- FDX1 (ferredoxin 1)
- FADS3 (fatty acid desaturase 3)
- RBM20 (RNA binding motif protein 20)
- UQCRH (ubiquinol-cytochrome c reductase hinge protein)
- CARD8 (caspase recruitment domain family member 8)
- BSDC1 (BSD domain containing 1)
- PAIP2 (poly(A) binding protein interacting protein 2)
- ST6GALNAC4 (ST6 N-acetylgalactosaminide alpha-2,6-sialyltransferase 4)
- ZNF692 (zinc finger protein 692)
- GRK5 (G protein-coupled receptor kinase 5)
- TP73 (tumor protein p73)
- PPP1R14C (protein phosphatase 1 regulatory inhibitor subunit 14C)
- CLNS1A (chloride nucleotide-sensitive channel 1A)
- KRT222 (keratin 222)
- TROAP (trophinin associated protein)
- EPN3 (epsin 3)
- CLDND1 (claudin domain containing 1)
- GGACT (gamma-glutamylamine cyclotransferase)
- STEEP1 (STING1 ER exit protein 1)
- BAIAP2 (BAR/IMD domain containing adaptor protein 2)
- ALPK3 (alpha kinase 3)
- BDP1 (BDP1 general transcription factor IIIB subunit)

Low expression (99):
ROBO3, CDC26, MCM9, DAP, PLEKHA8, TGFBR1, SYNPO, EMP3, DNAJB9, MED29, PLEKHN1, CALD1, PBX3, IL10RB, GREB1, TPPP, UST, KMT2B, PHETA1, ARL4A, PLEC, DTNA, MYO18B, ZNF532, SLC4A3,
MT-ND4, RGN, CCNI, H3C1, ZNF729, CHPF2, DST, FYRD1, YPEL5, TMEM106C, SUSD1, WDR90, MT-CO2, POM121C, NR4A2, LIPH, GPD1, CLDN3, BMPR1B, TMPPE, ZBTB6, BMERB1, YAF2, HSD11B2, ZNF226,
TMEM222, TOR1AIP2, ADSS1, GLRX, NCOA4, RNF26, NRP1, SPTA1, P2RX4, BLOC1S5, RABAC1, TANK, ERG28, ITM2B, LARP6, AOC1, SLC25A38, NDFIP1, ATP7A, NRBF2, ZCCHC24, TAFAZZIN, TANC2, UNC5B, ITPRIPL2,
XIRP1, LRRK1, UBIAD1, VGLL4, ZMAT3, POLR2M, JARID2, IGFBP5, FAM120C, SPATA20, SLC41A3, ATP9A, FKBPL, PIGH, SYTL2, NR4A1, CERS4, STK36, EIF1AX, SLC43A2, ERLIN2, ATXN1, SIDT2, NBR1
